tracazolate-6619
Homo sapiens, Harmonizome dataset CMAP Signatures of Differentially Expressed Genes for Small Molecules

Set type: small molecule perturbation
Association: gene-small molecule associations by differential expression of gene following small molecule perturbation
Measurement: gene expression by microarray

Increased expression (98):
- ACOT11 (acyl-CoA thioesterase 11)
- ANGPTL4 (angiopoietin like 4)
- APAF1 (apoptotic peptidase activating factor 1)
- APBB2 (amyloid beta precursor protein binding family B member 2)
- ARID1A (AT-rich interaction domain 1A)
- ATF7IP (activating transcription factor 7 interacting protein)
- AZGP1 (alpha-2-glycoprotein 1, zinc-binding)
- BET1L (Bet1 golgi vesicular membrane trafficking protein like)
- BMP2 (bone morphogenetic protein 2)
- BTG2 (BTG anti-proliferation factor 2)
- C1orf116 (chromosome 1 open reading frame 116)
- C8A (complement C8 alpha chain)
- CCDC30 (coiled-coil domain containing 30)
- CCL2 (C-C motif chemokine ligand 2)
- CCND2 (cyclin D2)
- CD55 (CD55 molecule (Cromer blood group))
- CHRDL1 (chordin like 1)
- CHRNB1 (cholinergic receptor nicotinic beta 1 subunit)
- CLEC11A (C-type lectin domain containing 11A)
- CLIC2 (CLIC family member 2)
- COL4A3 (collagen type IV alpha 3 chain)
- CPA2 (carboxypeptidase A2)
- CSHL1 (chorionic somatomammotropin hormone like 1)
- CTNNA3 (catenin alpha 3)
- DGCR5 (DiGeorge syndrome critical region gene 5)
- DMRT1 (doublesex and mab-3 related transcription factor 1)
- DNAJA4 (DnaJ heat shock protein family (Hsp40) member A4)
- DNM3 (dynamin 3)
- DUSP1 (dual specificity phosphatase 1)
- ENPEP (glutamyl aminopeptidase)
- EPHA5 (EPH receptor A5)
- ETV7 (ETS variant transcription factor 7)
- FDPS (farnesyl diphosphate synthase)
- FGFR1 (fibroblast growth factor receptor 1)
- FOXN3 (forkhead box N3)
- GABBR2 (gamma-aminobutyric acid type B receptor subunit 2)
- GALNT14 (polypeptide N-acetylgalactosaminyltransferase 14)
- GNL3LP1 (G protein nucleolar 3 like pseudogene 1)
- GPRIN2 (G protein regulated inducer of neurite outgrowth 2)
- GUCA1B (guanylate cyclase activator 1B)
- HAL (histidine ammonia-lyase)
- HEYL (hes related family bHLH transcription factor with YRPW motif like)
- HOOK1 (hook microtubule tethering protein 1)
- IDS (iduronate 2-sulfatase)
- IFNA17 (interferon alpha 17)
- ING2 (inhibitor of growth family member 2)
- KCNJ2 (potassium inwardly rectifying channel subfamily J member 2)
- LAMA2 (laminin subunit alpha 2)
- LIMD2 (LIM domain containing 2)
- LOC202181
- LOX (lysyl oxidase)
- LSAMP (limbic system associated membrane protein)
- MMP14 (matrix metallopeptidase 14)
- MMP24 (matrix metallopeptidase 24)
- MUC5B (mucin 5B, oligomeric mucus/gel-forming)
- NPY6RP (neuropeptide Y receptor Y6, pseudogene)
- ONECUT2 (one cut homeobox 2)
- OPRPN (opiorphin prepropeptide)
- OR1D2 (olfactory receptor family 1 subfamily D member 2)
- PARP8 (poly(ADP-ribose) polymerase family member 8)
- PAX2 (paired box 2)
- PBOV1 (prostate and breast cancer overexpressed 1)
- PDCD2 (programmed cell death 2)
- PFKFB4 (6-phosphofructo-2-kinase/fructose-2,6-biphosphatase 4)
- PID1 (phosphotyrosine interaction domain containing 1)
- PIP5K1A (phosphatidylinositol-4-phosphate 5-kinase type 1 alpha)
- POU2F2 (POU class 2 homeobox 2)
- PRKACG (protein kinase cAMP-activated catalytic subunit gamma)
- PSD4 (pleckstrin and Sec7 domain containing 4)
- PSTPIP2 (proline-serine-threonine phosphatase interacting protein 2)
- PTPN22 (protein tyrosine phosphatase non-receptor type 22)
- PTPRU (protein tyrosine phosphatase receptor type U)
- RNASEH2B (ribonuclease H2 subunit B)
- RPL23AP53 (ribosomal protein L23a pseudogene 53)
- RPL35A (ribosomal protein L35a)
- RS1 (retinoschisin 1)
- SCNN1A (sodium channel epithelial 1 subunit alpha)
- SERHL2 (serine hydrolase like 2)
- SMPX (small muscle protein X-linked)
- SNTB2 (syntrophin beta 2)
- SORBS1 (sorbin and SH3 domain containing 1)
- STC1 (stanniocalcin 1)
- TCEAL2 (transcription elongation factor A like 2)
- TIAM2 (TIAM Rac1 associated GEF 2)
- TLR5 (toll like receptor 5)
- TRPV4 (transient receptor potential cation channel subfamily V member 4)
- TTC9 (tetratricopeptide repeat domain 9)
- USP46 (ubiquitin specific peptidase 46)
- UTP14A (UTP14A small subunit processome component)
- VAC14 (VAC14 component of PIKFYVE complex)
- VCAN (versican)
- VHL (von Hippel-Lindau tumor suppressor)
- VPS13C (vacuolar protein sorting 13 homolog C)
- VPS50 (VPS50 subunit of EARP/GARPII complex)
- WSB1 (WD repeat and SOCS box containing 1)
- XRCC6 (X-ray repair cross complementing 6)
- ZC3H7B (zinc finger CCCH-type containing 7B)
- ZNF74 (zinc finger protein 74)

Decreased expression (99):
ACOX2, AGO4, AHDC1, AKR1B1, ALDH3A1, ALG12, ALS2CL, ARHGEF26, ARID3B, ASH1L, BTF3P12, CA5BP1, CASZ1, CBX4, CCNO, CD70, CDON, CEP131, CLDN1, CLUHP3, COL21A1, CPAP, CPSF7, CYP2R1, DBF4B,
DENND4B, DUSP8, DYNC1I1, ERCC2, GLS2, GMEB1, GNA14, GRAMD1C, HDAC7, HELZ, HLA-DMA, HLX, IFI44L, IMPACT, INO80D, IRF2BP1, KIRREL1, KPNA5, LMCD1, LOC100127972, MAGEF1, MAP3K20, MAPK3, MFSD6, MYO1D,
NDRG4, NECAP2, NTSR1, NXPH4, OR7E47P, PDE6B, PDZK1, PIP5K1C, PLCB3, PLK2, POLM, PPP4R3B, RBM19, SAYSD1, SCAMP5, SEMA3A, SIPA1L3, SKA1, SLC12A9, SLC2A6, SLC39A7, SLC46A3, SMA4, ST3GAL5, TAOK1,
TAP1, THAP7, THBS3, TIMM50, TINAGL1, TMCC2, TMEM156, TPCN1, TRAPPC14, TRIM21, TUBB2B, USP19, USP27X, USP5, WDR91, XRCC3, YPEL1, ZNF205, ZNF442, ZNF528, ZNF606, ZNF747, ZNF767P, ZSCAN16
